# BRD-K34456337

Organism: Homo sapiens
Source: Harmonizome dataset LINCS L1000 CMAP Chemical Perturbation Consensus Signatures
Set type: small molecule perturbation
Association: gene-small molecule associations by differential expression of gene following small molecule perturbation
Measurement: gene expression by L1000 assay

Increased expression (204):
DIRAS3, MATCAP2, PHKA1, CDC27, MT3, POLR2C, MINAR1, PEX11A, NEU3, PRAMEF10, USP18, PADI2, GSDMB, RANBP10, RGS4, AGO3, RGS16, NARF, MRNIP, BCO1, SETMAR, MAPK1, ALDH9A1, SCUBE3, TTI2,
NEK2, ANKRD13C-DT, KCTD20, CRKL, KIF4A, TSHR, RNASE2, GABPA, SCPEP1, MTARC2, TTLL7, GABRB1, AGFG2, CRELD1, GPBP1L1, SUGP1, VPS33B, XPNPEP3, TRIM23, THRA, ARHGAP22, ABCB7, LGALS9, NECAP2, UNC5C,
ZNF273, LLGL2, ATP1B2, FOXE1, CKS1B, OTUB1, GJA1, APMAP, MYL1, HCRTR2, FOXN2, RBM42, PIN4, RHPN1-AS1, CIITA, RNASEL, FAM163A, GGA2, MGST3, TERF2IP, ZNF10, GRIN2C, CHI3L1, GBE1, TOPORS,
ZNF484, PTPRF, RBL2, RSBN1, ZNF107, FYB1, P4HA1, DOP1B, ZNF254, CSNK1D, CLCA1, PTTG1, CTSG, MANBA, TRIM52, UFD1, POLDIP3, GRIK2, UTP6, USP15, PCBP2, ZER1, DRG1, CDCA8, AZU1,
DGKG, SPEG, INPP5J, DCAF13, IGSF6, CALCOCO2, PSMC4, ATP6V1E1, PDK4, TMEM45A, ZFP30, ZNF204P, PTK2B, MYL6, TMEM147-AS1, ITPR1, MOGAT2, CGGBP1, ZC3HAV1, MPO, TK1, MT1G, BCKDHB, ASIC3, GAL,
TEX15, SEC13, ZNF573, ACOT11, WRAP73, SIDT1, NR3C2, SUMO1, SLC1A1, BMX, NTRK2, MPC1, CRCP, SMAD5-AS1, CCDC15, FKBP4, SAFB2, SEC61G, MIR9-1HG, ADAMDEC1, MC2R, CWC25, CDKL3, RHD, KPNA6,
PRCC, SRPK3, TGFBR1, PRPSAP1, CLEC4M, SLC16A10, NRIP3, TPST2, ANKRD6, UBR2, AAMDC, KRT20, BRD2, AHSA1, GABARAPL2, NDP, GORASP1, ATP8B4, TENT5A, SERP1, MGAT4A, DGKE, MAPKAPK5-AS1, PROX1, MAPK10,
SPATA6L, GABRA6, MEP1B, VPS45, SYBU, COLEC10, AP1G1, COPE, SYK, CLK3, STAG3L4, TERF2, RAB26, GPATCH1, AMMECR1, PKD1, CRB1, MBD4, SMAD9, RPS6KA6, KIDINS220, ZNF345, ZFY, WHR1, TFIP11,
MYOC, POLR2L, ARL6IP1, PLAC1

Decreased expression (212):
CAVIN3, ADGRG1, IVL, PCDHB6, SOD3, TGM1, IGF1R, PCDHB13, TSPAN14, OTOF, TACSTD2, NOP14, PLXNC1, POMT2, IRAK1, SPINT1, ALDH1A3, OVOL1, NOP53, EFNB3, UBL4A, PARN, CASKIN2, BABAM2, PRKCG,
ARAP3, FHL2, AHNAK2, BTN2A3P, F2RL1, SMAD2, WDR43, OLFML2B, HNRNPD, TGFBI, DEFB4A, PPL, CATSPERZ, CLDN16, PFAS, SLC41A3, C10orf95, BYSL, SEMA3B, MUC1, AKT1, HOXC13, HPN, ATP9B, SLC16A5,
FNDC8, HEY2, LYPD3, FRZB, PPRC1, PTGES, MFAP2, TYR, NFKBIE, FKBP11, RAB11FIP5, PCDHB3, BPIFA1, LHX1, IL5RA, MCMBP, LCN1, SEH1L, ITPR3, CDK17, CHAD, RGS12, ATIC, AGMAT, TRIP6,
IL36A, DNAAF8, TRIP10, CRCT1, CCKBR, VWA8, TECPR2, KLK14, PCDH8, ZNF236, SPON2, MAL, KCNK15, SPRR2B, PRELID3A, GFRA3, PIEZO2, KHDRBS1, CDX4, KIF13B, PAX2, TIMCC, SLC35H1, LRRC20, FNDC11,
SEPTIN10, SEMA3C, MPIG6B, TRMT61A, AMOTL2, FAT4, SPANXD, PCDHB11, TICAM1, SET, IL13, SLURP1, NECTIN2, ANXA5, PRSS1, P3H3, BRD3, PPARG, TNFRSF14, LGALS14, MYC, ESPN, MSLN, CROCC, SPATS2L,
WWTR1, RPL26, FRAS1, SLC39A8, RDH8, ANKRD40, SLC68A1, IGF2-AS, SFN, FMNL1, IL4, BHLHE40, ALDH1A2, CDH18, ZNF629, ACR, STX11, MPDZ, SCN5A, PTK6, MBL1P, ALPL, LRRC32, MAP2, LARS2,
CLCF1, TGFBRAP1, KPNB1, RNF126P1, NR2F2, SCNN1B, CHMP6, TNP1, TCF7L2, IER3, HCFC1R1, CTNNA3, VWA7, KCNA10, KLK6, ACSBG2, CLUL1, OSBPL10, PDGFB, MRPL24, PTPRG, KLK12, PAOX, RHOD, HDAC4,
AMPH, METTL9, SERPINA1, PRRG3, PDLIM1, TYRP1, OR10H1, C22orf31, SLC25A32, MATN3, PUS1, TNN, ACTL7A, PRR34, TNFSF11, TRPV4, RIN1, NECAB3, INPP1, PTPN11, AGAP1, PPP3CA, KIFC3, CBX2, ACTL7B,
EFNA5, INPP4B, UNC45A, URM1, CES1, PIGZ, ADCY3, RACK1, NMRK2, DYNC1LI1, LILRB3, OR1F2P
